Silenced gene: FAM110D
Species: Homo sapiens
Database: CM4AI KOLF21J CRISPRi Gene Perturbation Atlas, Harmonizome

Up-regulated genes (259):
CCDC15 IL40 OR2A25 TBC1D2B DOCK5 MZT2B UPK3A SEPTIN7 CPLX4 NNMT AZIN2 SNX14 MIB1 MMP26 CRAT MN1 PLBD2 GPR101 GNG5B TEKTL1 LOXL4 PPP1R1B EPO STING1 CXCL2
SDR9C7 SH3BGRL TMEM132D OR5AS1 MYBPC1 MYEOV NT5C1B LRRC46 TOR1A SYT5 CNDP1 NPIPA8 CCZ1B C1orf146 NKPD1 SHC4 OR10G3 GJA3 ABCG5 KLHL6 TRIM60 TLR8 GPRASP1 SLC28A3 TMEM132B
AVP HCN4 TTC29 ZNF385A NXF3 OR52A5 AXIN1 ATG4A KLK7 FCER1G CLEC14A TRIM10 ST3GAL1 ACKR1 ACTG2 MUC1 ADAM23 DSG3 SLC46A3 BDKRB2 WDR64 WNT9B LRRC49 SLC22A16 NXPE1
MEIG1 SLC14A2 NPFF MCM9 MARCHF9 CD6 HEATR9 ASAH2 PHACTR3 FLI1 SPAG6 DUSP28 ZFP92 ZC3H11D MT3 KCNJ15 TMEM40 DNAAF3 NXNL1 GDF7 UBA7 CA9 MT1M IL2RB CSF1R
SCAI VTI1A PRSS54 TM4SF5 CWH43 GPR34 IRGM CEACAM6 SLC22A14 TMEM88 GASK1B BCO1 DSG1 SNRNP40 DCAF4L1 CDC27 HES7 ZNF396 ANGPTL3 GADD45A CXorf65 TBC1D3L SMOC2 HNRNPUL1 CORO7
PGC HLX RAB33A FAM237B DDX53 GUCY2F ACER1 CLIC5 SELENOM ADGRF5 POU5F2 MT1HL1 MYOCOS EGFLAM CLCA1 DZIP1L FABP12 SRGN CD300LG SLC10A6 TEKT2 EXOC3L4 ZNF662 TRPM5 WFDC10B
ATP4B BTN2A2 FBXO47 ZNF324 SCRT2 PTH2 EMP1 PCDHA8 FAM222A LY96 ASCL5 HCRTR1 CXorf49C MAGED4B ARMC9 PRH1-TAS2R14 IARS1 STEAP4 SYCP1 KIAA0040 SYCP2 GPR17 TMEM121 CHRDL2 GUCY2D
DUXB DNAJC28 CREB3L3 UCP3 GORASP2 HACL2 RESP18 PODN RERGL MAGED4 GHRH DNAAF4 OR2A7 INSRR EDAR NKAPL GOLIM4 CCND3 TRUB1 ABRA CFAP157 LCP2 PRTN3 CATSPER3 OR7A17
FLRT3 FITM1 CFAP299 PARP16 CASQ2 LANCL3 TMEM156 GMCL2 AKAP14 RELCH CARD16 DMRT1 COL15A1 TMEM271 RLN3 MAP3K21 C7 CASP4 CXCR4 PCDHGA4 ARG1 STX11 SEL1L2 SCEL PLA2G4D
IL25 PRPH ETV3L ART4 ILK GJA5 SAMD11 DBNDD2 ELK1 RAB30 DNAAF8 MTTP AGXT2 IFRD2 ALKAL1 NR1H4 DOCK10 TLK1 P2RY6 FSHR VTCN1 STEAP2 GFOD1 STMND1 SMIM31
ANKRD18B DDX59 BTG4 DRD2 LIME1 TMEM176B TMIGD3 TREH KLK12
